Organism: Homo sapiens
Source: Enrichr library HDSigDB Human 2021
Set type: gene signatures collected for Huntington's disease research
Resource: https://www.hdinhd.org/

Genes (56):
- GALNTL6 (polypeptide N-acetylgalactosaminyltransferase like 6)
- MGAT4C (MGAT4 family member C)
- SORCS1 (sortilin related VPS10 domain containing receptor 1)
- KCNQ5 (potassium voltage-gated channel subfamily Q member 5)
- LSAMP (limbic system associated membrane protein)
- CSMD1 (CUB and Sushi multiple domains 1)
- ANK3 (ankyrin 3)
- NLGN1 (neuroligin 1)
- NEGR1 (neuronal growth regulator 1)
- RBFOX1 (RNA binding fox-1 homolog 1)
- CADPS (calcium dependent secretion activator)
- RALYL (RALY RNA binding protein like)
- SYT1 (synaptotagmin 1)
- LRRTM4 (leucine rich repeat transmembrane neuronal 4)
- NRXN1 (neurexin 1)
- CTNNA2 (catenin alpha 2)
- MACROD2 (mono-ADP ribosylhydrolase 2)
- FGF14 (fibroblast growth factor 14)
- KCND2 (potassium voltage-gated channel subfamily D member 2)
- TMEM178B (transmembrane protein 178B)
- CDH18 (cadherin 18)
- KCNIP4 (potassium voltage-gated channel interacting protein 4)
- LUZP2 (leucine zipper protein 2)
- CELF2 (CUGBP Elav-like family member 2)
- EPHA6 (EPH receptor A6)
- FGF12 (fibroblast growth factor 12)
- DMD (dystrophin)
- TANC2 (tetratricopeptide repeat, ankyrin repeat and coiled-coil containing 2)
- IL1RAPL1 (interleukin 1 receptor accessory protein like 1)
- CNTNAP2 (contactin associated protein 2)
- TJP1 (tight junction protein 1)
- TMEM132D (transmembrane protein 132D)
- NRG3 (neuregulin 3)
- GRIA1 (glutamate ionotropic receptor AMPA type subunit 1)
- ANKS1B (ankyrin repeat and sterile alpha motif domain containing 1B)
- ROBO1 (roundabout guidance receptor 1)
- TENM2 (teneurin transmembrane protein 2)
- ADGRB3 (adhesion G protein-coupled receptor B3)
- TMEM132C (transmembrane protein 132C)
- FRMD4A (FERM domain containing 4A)
- SEMA6D (semaphorin 6D)
- LRRC7 (leucine rich repeat containing 7)
- CADM2 (cell adhesion molecule 2)
- GRID2 (glutamate ionotropic receptor delta type subunit 2)
- HS6ST3 (heparan sulfate 6-O-sulfotransferase 3)
- NRXN3 (neurexin 3)
- CTNND2 (catenin delta 2)
- DLG2 (discs large MAGUK scaffold protein 2)
- SGCZ (sarcoglycan zeta)
- GRM7 (glutamate metabotropic receptor 7)
- NRG1 (neuregulin 1)
- RNF220 (ring finger protein 220)
- LRRC4C (leucine rich repeat containing 4C)
- PCDH15 (protocadherin related 15)
- RORA (RAR related orphan receptor A)
- PHACTR1 (phosphatase and actin regulator 1)

Gene list: Genes Up-Regulated In Oligodendrocytes Of zQ175DN Vs WT PMID32681824
Study: PMID:32681824
